Organism: Homo sapiens
Source: Enrichr library LINCS L1000 Chem Pert
Set type: genes differentially expressed after treatment with a drug or compound
Resource: https://clue.io/

Up-regulated or higher (88):
BCL2L14, PRX, CLCNKB, KIF18B, C2CD5, NOS3, CPD, SMYD3, CBLL1, C1orf35, RPA1, TRIM13, C11orf71, GATA3, SHTN1, ITGA6, NRP2, CCL25, GDI2, DYNC2LI1, NQO2, EN1, GRIK1, ARIH1, CUL4B,
ZXDB, MNAT1, TBC1D1, DCAF10, ADCY2, CEP76, CROCC, ADH5, ALG12, JUN, FBXL12, ATP6V0C, CORIN, COL8A2, PPP1R14B, CA4, EMC7, NALF1, UBE2C, CYP2J2, CYP51A1, PRCP, ITGA4, LDLRAP1, HEMK1,
CNTN1, EPOR, NPEPL1, NFIB, RIMS2, CUL5, SLC25A13, NPM1, RPA2, NPRL3, JPT2, REEP4, MAIP1, PATJ, PRKAG2, PAX4, PLCE1, C5, RREB1, EMX1, CD80, AP2S1, ASRGL1, FAM149B1, MARS1,
CCR9, SNCA, ENTREP3, ANK1, PODXL, CD40, PHKB, C1orf56, RFX1, STX1A, DDX31, GRID2, HDAC6

Down-regulated or lower (27):
- ABHD2 (abhydrolase domain containing 2, acylglycerol lipase)
- ANK1 (ankyrin 1)
- ANK2 (ankyrin 2)
- ANKRD2 (ankyrin repeat domain 2)
- ATG3 (autophagy related 3)
- BLK (BLK proto-oncogene, Src family tyrosine kinase)
- CACNB1 (calcium voltage-gated channel auxiliary subunit beta 1)
- CCDC25 (coiled-coil domain containing 25)
- CCDC33 (coiled-coil domain containing 33)
- CDKN2A (cyclin dependent kinase inhibitor 2A)
- CLEC16A (C-type lectin domain containing 16A)
- COL8A1 (collagen type VIII alpha 1 chain)
- DPY19L2P2 (DPY19L2 pseudogene 2)
- DPYD (dihydropyrimidine dehydrogenase)
- DRD1 (dopamine receptor D1)
- EGFR (epidermal growth factor receptor)
- GBX2 (gastrulation brain homeobox 2)
- GPR88 (G protein-coupled receptor 88)
- GTF2IRD1 (GTF2I repeat domain containing 1)
- HADHA (hydroxyacyl-CoA dehydrogenase trifunctional multienzyme complex subunit alpha)
- HHEX (hematopoietically expressed homeobox)
- HSPH1 (heat shock protein family H (Hsp110) member 1)
- MELK (maternal embryonic leucine zipper kinase)
- PAFAH1B3 (platelet activating factor acetylhydrolase 1b catalytic subunit 3)
- RAB11B (RAB11B, member RAS oncogene family)
- TMED10 (transmembrane p24 trafficking protein 10)
- ZNF862 (zinc finger protein 862)

Set: CPC006 A549 6H-BRD-K64642496-40.0
